Gene set: CPC006 NCIH596 6H-BRD-K26664453-10.0
Species: Homo sapiens
Database: Enrichr library LINCS L1000 Chem Pert
Set type: genes differentially expressed after treatment with a drug or compound
Resource: https://clue.io/

Up-regulated or higher (97):
- MTCL1 (microtubule crosslinking factor 1)
- CPOX (coproporphyrinogen oxidase)
- IREB2 (iron responsive element binding protein 2)
- GPR22 (G protein-coupled receptor 22)
- KBTBD2 (kelch repeat and BTB domain containing 2)
- COPS8 (COP9 signalosome subunit 8)
- ATP6V0A2 (ATPase H+ transporting V0 subunit a2)
- KCNJ14 (potassium inwardly rectifying channel subfamily J member 14)
- LHCGR (luteinizing hormone/choriogonadotropin receptor)
- IDH3A (isocitrate dehydrogenase (NAD(+)) 3 catalytic subunit alpha)
- COPS7B (COP9 signalosome subunit 7B)
- CASP10 (caspase 10)
- SERPINB13 (serpin family B member 13)
- TBC1D1 (TBC1 domain family member 1)
- MOG (myelin oligodendrocyte glycoprotein)
- CPNE6 (copine 6)
- NALF2 (NALCN channel auxiliary factor 2)
- C5 (complement C5)
- SYDE1 (synapse defective Rho GTPase activating protein 1)
- ESYT1 (extended synaptotagmin 1)
- IRF1 (interferon regulatory factor 1)
- ASB4 (ankyrin repeat and SOCS box containing 4)
- KCNJ13 (potassium inwardly rectifying channel subfamily J member 13)
- NBR1 (NBR1 autophagy cargo receptor)
- HDGFL3 (HDGF like 3)
- MTERF3 (mitochondrial transcription termination factor 3)
- CCHCR1 (coiled-coil alpha-helical rod protein 1)
- AAK1 (AP2 associated kinase 1)
- MEIS3P1 (Meis homeobox 3 pseudogene 1)
- NPEPL1 (aminopeptidase like 1)
- ZNF148 (zinc finger protein 148)
- ASAP2 (ArfGAP with SH3 domain, ankyrin repeat and PH domain 2)
- ETAA1 (ETAA1 activator of ATR kinase)
- APMAP (adipocyte plasma membrane associated protein)
- PSMA7 (proteasome 20S subunit alpha 7)
- HTR3A (5-hydroxytryptamine receptor 3A)
- P2RY2 (purinergic receptor P2Y2)
- AGL (amylo-alpha-1,6-glucosidase and 4-alpha-glucanotransferase)
- FGA (fibrinogen alpha chain)
- CASP1 (caspase 1)
- ENPP1 (ectonucleotide pyrophosphatase/phosphodiesterase 1)
- REEP4 (receptor accessory protein 4)
- AURKA (aurora kinase A)
- ANXA2P1 (annexin A2 pseudogene 1)
- RREB1 (ras responsive element binding protein 1)
- P2RY14 (purinergic receptor P2Y14)
- NALF1 (NALCN channel auxiliary factor 1)
- KDM6A (lysine demethylase 6A)
- NTRK2 (neurotrophic receptor tyrosine kinase 2)
- C1QB (complement C1q B chain)
- PRX (periaxin)
- EPHA3 (EPH receptor A3)
- AFF1 (ALF transcription elongation factor 1)
- EDA2R (ectodysplasin A2 receptor)
- GNAI2 (G protein subunit alpha i2)
- ATXN10 (ataxin 10)
- AGRN (agrin)
- SOX11 (SRY-box transcription factor 11)
- TGFBR2 (transforming growth factor beta receptor 2)
- CDC14B (cell division cycle 14B)
- ITCH (itchy E3 ubiquitin protein ligase)
- TMEM230 (transmembrane protein 230)
- NPHS1 (NPHS1 adhesion molecule, nephrin)
- PKLR (pyruvate kinase L/R)
- FFAR2 (free fatty acid receptor 2)
- MEST (mesoderm specific transcript)
- LSM14A (LSM14A mRNA processing body assembly factor)
- HLA-DRA (major histocompatibility complex, class II, DR alpha)
- ARL2BP (ARF like GTPase 2 binding protein)
- ST3GAL6 (ST3 beta-galactoside alpha-2,3-sialyltransferase 6)
- HLTF (helicase like transcription factor)
- BHLHE40 (basic helix-loop-helix family member e40)
- COPZ2 (coat protein complex I subunit zeta 2)
- KARS1 (lysyl-tRNA synthetase 1)
- NUDT7 (nudix hydrolase 7)
- HEMK1 (HemK methyltransferase 1, mitochondrial release factors N(5)-glutamine)
- HGD (homogentisate 1,2-dioxygenase)
- ABCA5 (ATP binding cassette subfamily A member 5)
- CD40 (CD40 molecule)
- XK (X-linked Kx blood group antigen, Kell and VPS13A binding protein)
- PPP2R5D (protein phosphatase 2 regulatory subunit B'delta)
- HNRNPH2 (heterogeneous nuclear ribonucleoprotein H2)
- AK2 (adenylate kinase 2)
- ARSD (arylsulfatase D)
- HNF4A (hepatocyte nuclear factor 4 alpha)
- MAP2K2 (mitogen-activated protein kinase kinase 2)
- CLN5 (CLN5 lysosomal BMP synthase)
- EDNRA (endothelin receptor type A)
- IFT122 (intraflagellar transport 122)
- NCR3 (natural cytotoxicity triggering receptor 3)
- WNT7A (Wnt family member 7A)
- MTMR7 (myotubularin related protein 7)
- NQO2 (N-ribosyldihydronicotinamide:quinone dehydrogenase 2)
- MFNG (MFNG O-fucosylpeptide 3-beta-N-acetylglucosaminyltransferase)
- KRT31 (keratin 31)
- RBCK1 (RANBP2-type and C3HC4-type zinc finger containing 1)
- WSB2 (WD repeat and SOCS box containing 2)

Down-regulated or lower (48):
HSPH1 HESX1 AP3D1 DNPH1 ARHGAP28 AMZ2 ASPH CDKN1A KNOP1 PLK1 CLEC1B CDKN1C RNF34 CNOT4 B4GALT4 BLNK TACC2 AGPAT1 GGA2 IL17RB MELK KCNK5 EDDM3B CENPC EML3
INVS DEXI BCL10 SLC2A6 RAB27A BRD4 BLOC1S1 BOP1 MYBL2 DPY19L2P2 HROB ALDH9A1 CA12 FAM50A ADCK2 ARID4A RPN1 GUF1 ALDOA DHRS2 AMT GOLPH3 EIF3M
